Gene list: CPC008 HCC515 6H-ncgc00182392-01-10.0
Species: Homo sapiens
Database: Enrichr library LINCS L1000 Chem Pert
Set type: genes differentially expressed after treatment with a drug or compound
Resource: https://clue.io/

Up-regulated or higher (52):
SYNGR3, ADARB1, EDA, INF2, PPCDC, CEP76, BIN1, NR0B2, GABPB1, KNL1, YME1L1, ALDOB, NR3C1, ESR1, LONP2, DTNB, DICER1, ARF6, MELK, MAPRE3, TJAP1, CAPN10, NR0B1, WASHC3, IGHM,
CEP97, DTL, CD81, FSD1, PPAN, XYLB, HMOX1, ING1, MYCBP2, PTMA, GAPDH, HSPH1, HTR5A, DDX31, NR4A2, BRD3OS, ASPN, PTK2B, CCHCR1, AAGAB, CPD, TBC1D1, CUL9, NENF, ACTL7A,
BIRC5, DYNC1LI2

Down-regulated or lower (27):
- CAPNS1 (calpain small subunit 1)
- ZSCAN12 (zinc finger and SCAN domain containing 12)
- OPLAH (5-oxoprolinase, ATP-hydrolysing)
- ATP2B2 (ATPase plasma membrane Ca2+ transporting 2)
- GNA15 (G protein subunit alpha 15)
- GYG2 (glycogenin 2)
- ADCY2 (adenylate cyclase 2)
- DHRS12 (dehydrogenase/reductase 12)
- ATG12 (autophagy related 12)
- CASP10 (caspase 10)
- CPNE6 (copine 6)
- CRB1 (crumbs cell polarity complex component 1)
- MAP3K12 (mitogen-activated protein kinase kinase kinase 12)
- CBLL1 (Cbl proto-oncogene like 1)
- TP53BP1 (tumor protein p53 binding protein 1)
- CAPRIN1 (cell cycle associated protein 1)
- CCNF (cyclin F)
- ATP6V0A2 (ATPase H+ transporting V0 subunit a2)
- EPB41L1 (erythrocyte membrane protein band 4.1 like 1)
- ATF4 (activating transcription factor 4)
- GREM2 (gremlin 2, DAN family BMP antagonist)
- C6orf62 (chromosome 6 open reading frame 62)
- DENR (density regulated re-initiation and release factor)
- GABBR2 (gamma-aminobutyric acid type B receptor subunit 2)
- NTRK2 (neurotrophic receptor tyrosine kinase 2)
- FTSJ1 (FtsJ RNA 2'-O-methyltransferase 1)
- EID1 (EP300 interacting inhibitor of differentiation 1)
